Organism: Homo sapiens
Source: CM4AI KOLF21J CRISPRi Gene Perturbation Atlas, Harmonizome

Up-regulated genes (294):
LDB3, DMRTC1, PELI2, TMEM88, UBXN10, PUS3, CHUK, PLEKHG7, NPPA, ETV4, KREMEN2, SLFN14, TTC33, DTX4, PCDHB15, PLIN1, CPLX3, ST13, CCDC88B, DMXL2, ZNF568, REG4, LOC112694756, ZCCHC12, SERPINC1,
SYCE3, FLACC1, ZNF593OS, PROP1, CYB561D1, ZNF837, TH, MMP10, TMEM233, CD24, RELT, TMEM217, SPHKAP, RNF144B, SLC22A13, TOMM20L, OR5A1, ANKRD61, TAFA3, MAB21L3, C4orf36, OAS3, CAGE1, IL6, SLC6A19,
ASB15, CPA2, LRRTM2, SIGLEC11, HOPX, ACSM1, FAM163A, LMOD3, GLIPR1L2, ABCA4, LAPTM5, OR9H1, PRAMEF9, SERPINA12, CXCL13, ZNF726, TGM2, RTN4R, KCNA5, MMP24, LHX5, LIX1, SPDYC, ITPKA, COA1,
PNLIPRP2, LRRC56, IL11RA, ANGPTL7, ZIM2, HCK, SLC6A3, PCDHGB2, APBA1, DCLRE1B, GPRC6A, LBX2, LST1, CHRNA2, RPP25, HTRA4, AWAT1, NCBP2, CCDC197, ROPN1B, TRPC6, RIMBP2, SYT13, TNFRSF19, HIVEP1,
S100P, NKPD1, PTPN22, NAB1, VN1R1, AIPL1, KLHL41, KDM2A, TDRD10, PCDHB11, IL1B, TBC1D3, FOXC2, COL11A2, PLPP5, FAM168B, FOXI3, UTP4, CLN8, KRTAP5-9, TRIM50, AQP6, NUTM2D, LOC124904542, LY96,
ALOX15, SLC22A23, C11orf96, NUTM1, GYPB, OSTM1, ISLR, PAX2, RAB36, IL22RA1, GDF7, ERICH6, ZBTB16, HES3, CCL26, PLB1, NPTXR, RGS6, TRIM15, TSPO2, SERP1, GOLGA8A, CAPS, PRSS21, SACK1A,
SAMD11, TMEM95, COXFA4L3, RASL12, CIMIP4, KCNN4, SEPHS2, SLC4A1, GBP4, ADAM20, SLC26A1, DERL2, FCSK, CHRNB2, ECHS1, SMIM45, TACSTD2, PAQR7, TMEM121, RSPH6A, LOX, C11orf16, TCAP, GUCY2F, SLC25A2,
PAGE2B, HGD, PRSS36, C1QTNF8, PRICKLE4, PDE10A, ADRA2A, LHFPL7, PSENEN, HKDC1, PLK5, OXT, UBE2J2, IRF5, OTUD6B, SIDT1, DSG1, FRK, ARHGAP30, HES2, H2BC12L, TM4SF1, RIF1, EOMES, KCNA3,
COPRS, GLUD2, GZMA, TSPAN1, PRB2, CSAG3, CDK5, DEGS2, MT1H, FGF4, SEPTIN1, MAP3K21, SMIM43, LRRC10B, CRYBB3, RAB1B, TGM1, DEFB109B, SERPINB4, NANOGNB, TEX38, HSD11B1L, SETD3, ZMYND10, FBLN1,
MYO16, PTGDR, EMCN, ZNF222, XYLB, NCMAP, GPR35, SLC25A4, CDH10, SLC44A4, SCRG1, MPC2, SFRP5, IL17REL, GREP1, TSLP, GNG8, STRIT1, PTCRA, P2RX7, DNPH1, OTP, RASSF6, RNF151, SPMIP9,
GCNT3, NPFFR1, ARSA, HSD17B2, FBXO47, GUCY1A1, EVPLL, LTB, OR10AG1, CD163, TRPM2, TMPRSS11F, TMEM132D, ALOX5AP, RERGL, ARSI, PTPN7, RIN1, RAMACL, ADGRG1, CXorf65, PLA2G2C, CELA2A, TRADD, MEIS2,
OLFM4, SERPINA10, HBM, DAO, MRFAP1L2, NEUROD4, TEX12, GRAP2, YIPF7, FAM86B2, GH1, SASH3, GATA5, RNASE6, CCDC166, TRAPPC13, LAMP2, COX4I2, CD6

Silenced gene: KIAA1143
